Organism: Homo sapiens
Source: Harmonizome dataset NIBR DRUG-seq U2OS MoA Box Gene Expression Profiles
Set type: drug perturbation
Association: gene-drug perturbation associations by differential expression of gene following drug perturbation
Measurement: gene expression by RNA-seq

Increased expression (2):
- RPL35 (ribosomal protein L35)
- RPA3 (replication protein A3)

Set: BC-15-EL49_0.01uM
Dose=0.01uM, 3-(4-Morpholin-4-ylthieno[3,2-d]pyrimidin-2-yl)phenol, Phosphatidylinositol 3-Kinase beta (PI3Kbeta) Inhibitors;Phosphatidylinositol 3-Kinase alpha (PI3Kalpha) Inhibitors targeting PIK3C2B (Novartis, 9901372)
Link: https://pubchem.ncbi.nlm.nih.gov/compound/9901372
